# EGF-816

Organism: Homo sapiens
Source: Enrichr library LINCS L1000 Chem Pert Consensus Sigs
Set type: genes differentially expressed after treatment with a drug or compound
Resource: https://maayanlab.cloud/sigcom-lincs/#/Download

Up-regulated or higher (247):
TUBA1A ITPR3 TM4SF1 LGR4 RRAGC BEX4 AKR1C1 KRT5 RRAGD ATP6AP1 CD36 IRX5 SERPINI1 HMGCS1 IL1RN NOTCH1 SREBF2 SQSTM1 TPSB2 FBN2 CPA3 PLEKHA5 CFB QDPR FADS1
KCNS3 SH3BP4 DHCR24 COBLL1 PDLIM4 EBP MXI1 SGK1 ALDOC NEFH TYMP BEX3 RXRA GPNMB ROBO1 SEMA3C TMEM35A GABRE EIF1AY OXA1L TCN1 NEU1 HSPB8 PBX3 NTS
DACH1 GRN TMEM135 ZNF586 CHGB SQLE AKR1C2 PGD STAB1 MREG OLFM4 TPSAB1 BCL6 PDZRN3 SLCO4C1 TMEM134 FDPS MAST4 LPCAT1 GNPDA1 AHNAK2 SST IFI30 MAGED2 KLK5
CDC42EP3 NPY1R GATA3 ADO TUBA4A MME HS3ST2 GNAI1 TPP1 MGAT4B CTNS FHL1 FN1 GAS6 VAT1 SYBU RPS4Y1 SLC38A6 JCHAIN BCAP31 PEG10 ASPH ELOVL6 IDI1 SYNGR2
BASP1 LSS WNK1 CNOT4 SLC7A7 ZNF302 CYP4B1 SIRPA CAVIN3 FDFT1 L1CAM SPINT2 P4HTM AGTR1 TSKU EMP2 TMT1A NTRK2 KMT5B STAT6 SMAD7 RNF128 ACAT2 CFD ADIRF
CXADR CTSD HEBP1 BTG1 CHRDL1 CYP1B1 IGHMBP2 NBEA GPX4 AQP3 FGFR3 SLC6A8 FABP3 PRKD1 HERC6 EHD3 NSDHL FLRT3 DENND1B SCD NRIP1 ASAH1 SLC25A46 MCOLN1 ACSL1
SMAD6 ZFP36L2 DOK5 KLHL21 ANPEP SETBP1 BHLHE41 MAMLD1 ALOX5 DGAT1 AZGP1 PEPD PDZK1 FASN NEBL MAFB PDZK1IP1 TCEAL2 REEP1 MSMO1 TACSTD2 GJA1 PON2 CCNB2 PPL
SGMS1 OSBPL10 RTN4 ELOVL4 TBX3 ZNF544 GATM ADAMTS1 TRIM29 PGGHG SC5D HNRNPAB TBC1D9 DCLK1 RNASE1 SLC35E2B AACS AKR1C3 BEX1 SLC7A8 HMOX1 TP63 CELSR2 DHCR7 CHI3L1
LDOC1 DHRS1 CYB5A JPT1 QPCT CCN3 SEMA6A VWA5A MID1 KDM5D GPER1 CRABP2 OSBPL1A ERG28 SERPINA1 ABLIM1 NDRG4 IFIT1 GSPT2 DPP4 NUP85 SLC1A1 DDX3Y MVP NKX3-1
TM7SF2 MDFIC ADIPOR2 PUF60 CSTF2T BICC1 AMDHD2 CYP51A1 INSIG1 PRUNE2 ASS1 KRT14 SLC2A6 PFKFB3 TRPS1 STUB1 MAF EPB41L3 SLC61A1 WFDC1 SNCA SELENBP1

Down-regulated or lower (246):
ABCG1, ACTA2, ADGRE1, ADGRE5, AGR2, ALDH1A3, ANO1, ANP32E, ANXA1, ANXA10, ANXA6, APBB2, APOBEC3B, APOBEC3G, AREG, ARHGEF6, BCHE, CALU, CAMK2N1, CASP2, CCL5, CCN1, CCN2, CCNB1IP1, CD96,
CDC20, CEACAM1, CEACAM5, CEMIP, CHN2, CILP, CLDN4, CLEC11A, CLMN, COG5, COG7, COL15A1, COL3A1, COL5A1, COL5A2, COL6A1, COL6A2, COPS4, COQ8A, COTL1, CP, CPOX, CPVL, CSRP1, CST7,
CXCL8, CXCL9, DDX10, DDX42, DHRS2, DIRAS3, DLC1, DLD, DLK1, DNAJC7, DPM1, DPYD, EIF2S2, EIF2S3, EIF5A, EMX2, EPCAM, ERAP1, ERAP2, EREG, ERGIC2, ERP44, F13A1, F2RL1, FAM3C,
FAS, FBN1, FGL1, FNBP1, FOSL1, FSTL1, GADD45A, GALNT12, GAS7, GBP1, GFPT2, GINS1, GLDC, GLTP, GNAS, GNE, GOLM1, GTF2H3, GZMA, GZMK, HAL, HLA-A, HLA-B, HLA-DQA1, HMGB2,
HNRNPL, HOPX, HOXA10, HOXB6, HOXB7, HSP90B1, IDO1, IFITM3, IGF2BP3, IGFBP1, IGFBP5, IKZF1, IL32, INPP4B, IQGAP2, IRF1, ISLR, ITGA4, KIF14, KLF4, KLF9, KRT18, LAMA4, LAMP5, LEFTY1,
LMNB1, LMO2, LOXL2, LRRC17, LY75, MAGEA3, MAGEA6, MB, MCFD2, MCL1, MIS18A, MLXIP, MRPS10, MSX1, MT1E, MT1F, MT1G, MT1H, MT1HL1, MT1M, MT1X, MT2A, MUC4, MUC5B, MYCBP,
MYL2, NEDD9, NFAT5, NFATC3, NFE2L3, NKG7, NNMT, NPIPB3, NT5E, NUTF2, OVGP1, PCSK6, PDIA4, PDLIM3, PDP1, PER2, PFDN4, PFKL, PHLDA1, PLA2G2A, PLAAT4, PLAC8, PLOD1, PLOD2, PMAIP1,
PNMA2, PODXL, POLG2, POSTN, PPID, PPP2R3C, PRKACB, PRPF4, PSIP1, PSMB9, PTTG1IP, PUM3, RAD51C, RAMP1, RASGRP1, RBP1, RCAN1, RCN2, RGS10, RGS2, RGS4, RIPK4, RNF125, RPIA, RPL36,
RRBP1, RWDD1, S100P, SEC23A, SEC23B, SERPIND1, SH3YL1, SLC24A3, SLC2A10, SLC39A14, SLIRP, SLN, SMC1A, SMOX, SMURF2, SNRPB2, SNRPE, SORBS3, SP140L, SPARCL1, SRGN, SRPX2, SSR3, STAP2, STIMATE,
TBC1D1, TESC, THBS2, TIMM9, TMEM123, TMEM158, TMEM50B, TMPRSS4, TNFRSF10B, TOP2B, TPM4, TPRKB, TRMT2B, TRPM4, TSPAN12, TSPAN5, U2AF1, UBE2C, UBE2G2, VLDLR, ZMAT3
